# CPC002 HCC515 24H-d-64131-10.0

Organism: Homo sapiens
Source: Enrichr library LINCS L1000 Chem Pert
Set type: genes differentially expressed after treatment with a drug or compound
Resource: https://clue.io/

Up-regulated or higher (54):
- PTPRF (protein tyrosine phosphatase receptor type F)
- COPZ1 (coat protein complex I subunit zeta 1)
- C2 (complement C2)
- ZC2HC1C (zinc finger C2HC-type containing 1C)
- EIF2B3 (eukaryotic translation initiation factor 2B subunit gamma)
- ZSCAN16 (zinc finger and SCAN domain containing 16)
- CAPZA2 (capping actin protein of muscle Z-line subunit alpha 2)
- NPC1 (NPC intracellular cholesterol transporter 1)
- ZP2 (zona pellucida glycoprotein 2)
- ZNF287 (zinc finger protein 287)
- IL6ST (interleukin 6 cytokine family signal transducer)
- ETS2 (ETS proto-oncogene 2, transcription factor)
- ZZEF1 (zinc finger ZZ-type and EF-hand domain containing 1)
- SMARCA4 (SWI/SNF related BAF chromatin remodeling complex subunit ATPase 4)
- ACAA2 (acetyl-CoA acyltransferase 2)
- DNAH3 (dynein axonemal heavy chain 3)
- GPAA1 (glycosylphosphatidylinositol anchor attachment 1)
- ADM (adrenomedullin)
- ZNF783 (zinc finger protein 783)
- ADAM17 (ADAM metallopeptidase domain 17)
- GGCX (gamma-glutamyl carboxylase)
- CROCC (ciliary rootlet coiled-coil, rootletin)
- HROB (homologous recombination factor with OB-fold)
- CPNE6 (copine 6)
- ZYX (zyxin)
- TNFRSF4 (TNF receptor superfamily member 4)
- CCHCR1 (coiled-coil alpha-helical rod protein 1)
- ATG12 (autophagy related 12)
- CRB1 (crumbs cell polarity complex component 1)
- CACNB2 (calcium voltage-gated channel auxiliary subunit beta 2)
- PPP1R14B (protein phosphatase 1 regulatory inhibitor subunit 14B)
- ITCH (itchy E3 ubiquitin protein ligase)
- DTL (denticleless E3 ubiquitin protein ligase adapter)
- RPN1 (ribophorin I)
- ADCYAP1 (adenylate cyclase activating polypeptide 1)
- CHCHD7 (coiled-coil-helix-coiled-coil-helix domain containing 7)
- CUL3 (cullin 3)
- ZNHIT1 (zinc finger HIT-type containing 1)
- BUB1 (BUB1 mitotic checkpoint serine/threonine kinase)
- ZSCAN12 (zinc finger and SCAN domain containing 12)
- SGF29 (SAGA complex associated factor 29)
- CYB561 (cytochrome b561)
- GRTP1 (growth hormone regulated TBC protein 1)
- CALM1 (calmodulin 1)
- FTSJ1 (FtsJ RNA 2'-O-methyltransferase 1)
- ZPBP (zona pellucida binding protein)
- GDPD5 (glycerophosphodiester phosphodiesterase domain containing 5)
- ZNHIT3 (zinc finger HIT-type containing 3)
- COL10A1 (collagen type X alpha 1 chain)
- DRAM1 (DNA damage regulated autophagy modulator 1)
- NVL (nuclear VCP like)
- OXCT1 (3-oxoacid CoA-transferase 1)
- LAMP5 (lysosome associated membrane protein 5)
- ZRSR2 (zinc finger CCCH-type, RNA binding motif and serine/arginine rich 2)

Down-regulated or lower (61):
- ACO2 (aconitase 2)
- ADRA1A (adrenoceptor alpha 1A)
- AGGF1 (angiogenic factor with G-patch and FHA domains 1)
- AKTIP (AKT interacting protein)
- ANAPC5 (anaphase promoting complex subunit 5)
- APBA1 (amyloid beta precursor protein binding family A member 1)
- APRT (adenine phosphoribosyltransferase)
- BEX4 (brain expressed X-linked 4)
- BTF3P11 (basic transcription factor 3 pseudogene 11)
- C6orf62 (chromosome 6 open reading frame 62)
- CCDC91 (coiled-coil domain containing 91)
- CEND1 (cell cycle exit and neuronal differentiation 1)
- CHRNA4 (cholinergic receptor nicotinic alpha 4 subunit)
- CNOT3 (CCR4-NOT transcription complex subunit 3)
- CNOT8 (CCR4-NOT transcription complex subunit 8)
- CRISP3 (cysteine rich secretory protein 3)
- CTRL (chymotrypsin like)
- CYP2A7P1 (cytochrome P450 family 2 subfamily A member 7 pseudogene 1)
- DKFZP434A062 (uncharacterized LOC26102)
- DPYSL4 (dihydropyrimidinase like 4)
- DTNA (dystrobrevin alpha)
- ECPAS (Ecm29 proteasome adaptor and scaffold)
- FGA (fibrinogen alpha chain)
- GSTZ1 (glutathione S-transferase zeta 1)
- HAVCR1 (hepatitis A virus cellular receptor 1)
- HUS1 (HUS1 checkpoint clamp component)
- IARS2 (isoleucyl-tRNA synthetase 2, mitochondrial)
- ID4 (inhibitor of DNA binding 4)
- IFI44L (interferon induced protein 44 like)
- IGFBP1 (insulin like growth factor binding protein 1)
- IGFBP2 (insulin like growth factor binding protein 2)
- IL16 (interleukin 16)
- IL22RA1 (interleukin 22 receptor subunit alpha 1)
- IL27RA (interleukin 27 receptor subunit alpha)
- ITSN1 (intersectin 1)
- KDELR2 (KDEL endoplasmic reticulum protein retention receptor 2)
- KIAA0319L (KIAA0319 like)
- KIFC3 (kinesin family member C3)
- KRT8P12 (keratin 8 pseudogene 12)
- LINC00472 (long independently transcribed non-coding RNA 472)
- LOC400084
- MYCBP2 (MYC binding protein 2)
- NAV2 (neuron navigator 2)
- NCK1 (NCK adaptor protein 1)
- NEU2 (neuraminidase 2)
- NOLC1 (nucleolar and coiled-body phosphoprotein 1)
- NPM1 (nucleophosmin 1)
- NR3C1 (nuclear receptor subfamily 3 group C member 1)
- OR10J1 (olfactory receptor family 10 subfamily J member 1)
- PDIA6 (protein disulfide isomerase family A member 6)
- PLPP1 (phospholipid phosphatase 1)
- PPFIBP2 (PPFIB scaffold protein 2)
- PPIE (peptidylprolyl isomerase E)
- PPP6R1 (protein phosphatase 6 regulatory subunit 1)
- PRKCI (protein kinase C iota)
- QTGAL (queuosine-tRNA galactosyltransferase)
- RPL39L (ribosomal protein L39 like)
- TALDO1 (transaldolase 1)
- TANC2 (tetratricopeptide repeat, ankyrin repeat and coiled-coil containing 2)
- TP53BP1 (tumor protein p53 binding protein 1)
- ZNF148 (zinc finger protein 148)
